Gene list: AA-72-QI84_1uM
Species: Homo sapiens
Database: Harmonizome dataset NIBR DRUG-seq U2OS MoA Box Gene Expression Profiles
Description: Dose=1uM, Phloretin, VCAM1 Expression Inhibitors;ICAM1 Expression Inhibitors;Antioxidants targeting ICAM1, VCAM1 (Novartis, 4788)
Link: https://pubchem.ncbi.nlm.nih.gov/compound/4788
Set type: drug perturbation
Association: gene-drug perturbation associations by differential expression of gene following drug perturbation
Measurement: gene expression by RNA-seq

Increased expression (50):
BUD31, GAPDH, FBXW5, IL18, LGALS3BP, MYL12B, MYL2, C8orf33, UBB, TIMP1, UBC, C12orf57, MDK, HDAC5, LMNA, CDC20, FAU, MFGE8, RNF145, PIH1D1, CBX1, RPL28, TBCB, APOBEC3B, MT2A,
KRT81, NONO, NDUFA11, WNT6, SCAND1, GSTO1, RPS5, PSMD12, HMGA1, CD63, TMEM160, RPS9, HSD17B10, KRT18, MICALL2, GNA12, CRTAP, GET3, ATP6V0B, SSR4, KISS1, SNRPB, RBM38, ITGB5, AUP1

Decreased expression (101):
- LMBR1 (limb development membrane protein 1)
- FDFT1 (farnesyl-diphosphate farnesyltransferase 1)
- VAPB (VAMP associated protein B and C)
- SCD (stearoyl-CoA desaturase)
- QDPR (quinoid dihydropteridine reductase)
- SREBF2 (sterol regulatory element binding transcription factor 2)
- RAB3GAP1 (RAB3 GTPase activating protein catalytic subunit 1)
- KPNA1 (karyopherin subunit alpha 1)
- NEFL (neurofilament light chain)
- ACTG1 (actin gamma 1)
- ERG28 (ergosterol biosynthesis 28 homolog)
- AP1M2 (adaptor related protein complex 1 subunit mu 2)
- RPS11 (ribosomal protein S11)
- CFDP1 (chromatin remodeling protein CFDP1)
- MSMO1 (methylsterol monooxygenase 1)
- POTEF (POTE ankyrin domain family member F)
- XPC (XPC complex subunit, DNA damage recognition and repair factor)
- TRIP12 (thyroid hormone receptor interactor 12)
- HNRNPA2B1 (heterogeneous nuclear ribonucleoprotein A2/B1)
- SEC23B (SEC23 homolog B, COPII component)
- DHX16 (DEAH-box helicase 16)
- CPSF7 (cleavage and polyadenylation specific factor 7)
- PEX26 (peroxisomal biogenesis factor 26)
- BID (BH3 interacting domain death agonist)
- DNAJC19 (DnaJ heat shock protein family (Hsp40) member C19)
- CLPTM1L (CLPTM1 like)
- TPM1 (tropomyosin 1)
- RBM3 (RNA binding motif protein 3)
- SYVN1 (synoviolin 1)
- DUSP12 (dual specificity phosphatase 12)
- WIZ (WIZ zinc finger)
- DHCR7 (7-dehydrocholesterol reductase)
- ALDH18A1 (aldehyde dehydrogenase 18 family member A1)
- PNMA1 (PNMA family member 1)
- FTH1 (ferritin heavy chain 1)
- GLI3 (GLI family zinc finger 3)
- EIF2S1 (eukaryotic translation initiation factor 2 subunit alpha)
- COMMD3 (COMM domain containing 3)
- TMSB4X (thymosin beta 4 X-linked)
- GRIPAP1 (GRIP1 associated protein 1)
- ARMC8 (armadillo repeat containing 8)
- MICA (MHC class I polypeptide-related sequence A)
- RND3 (Rho family GTPase 3)
- RRP1B (ribosomal RNA processing 1B)
- CHDH (choline dehydrogenase)
- FXR1 (FMR1 autosomal homolog 1)
- MMACHC (metabolism of cobalamin associated C)
- SAFB2 (scaffold attachment factor B2)
- YBX3 (Y-box binding protein 3)
- JPT1 (Jupiter microtubule associated homolog 1)
- GPC4 (glypican 4)
- FBXO44 (F-box protein 44)
- MTFMT (mitochondrial methionyl-tRNA formyltransferase)
- UGP2 (UDP-glucose pyrophosphorylase 2)
- GSTT2 (glutathione S-transferase theta 2 (gene/pseudogene))
- DENND4B (DENN domain containing 4B)
- MRPL43 (mitochondrial ribosomal protein L43)
- TPST1 (tyrosylprotein sulfotransferase 1)
- SPC25 (SPC25 component of NDC80 kinetochore complex)
- IFT57 (intraflagellar transport 57)
- DNAJC1 (DnaJ heat shock protein family (Hsp40) member C1)
- FAM241B (family with sequence similarity 241 member B)
- IL11RA (interleukin 11 receptor subunit alpha)
- VCP (valosin containing protein)
- SSRP1 (structure specific recognition protein 1)
- TNK2 (tyrosine kinase non receptor 2)
- PXMP2 (peroxisomal membrane protein 2)
- TIPRL (TOR signaling pathway regulator)
- CFAP58 (cilia and flagella associated protein 58)
- RAP1GAP2 (RAP1 GTPase activating protein 2)
- PABPC4 (poly(A) binding protein cytoplasmic 4)
- GTF2E2 (general transcription factor IIE subunit 2)
- EEF1A1 (eukaryotic translation elongation factor 1 alpha 1)
- SNX5 (sorting nexin 5)
- SLC25A24 (solute carrier family 25 member 24)
- U2AF2 (U2 small nuclear RNA auxiliary factor 2)
- DUT (deoxyuridine triphosphatase)
- LPCAT4 (lysophosphatidylcholine acyltransferase 4)
- HEXIM2 (HEXIM P-TEFb complex subunit 2)
- LITAF (lipopolysaccharide induced TNF factor)
- SPARC (secreted protein acidic and cysteine rich)
- DHFR (dihydrofolate reductase)
- KANSL1 (KAT8 regulatory NSL complex subunit 1)
- MBD6 (methyl-CpG binding domain protein 6)
- FADS2 (fatty acid desaturase 2)
- LONP1 (lon peptidase 1, mitochondrial)
- NOTCH2NLC (notch 2 N-terminal like C)
- HMGN3 (high mobility group nucleosomal binding domain 3)
- BANP (BTG3 associated nuclear protein)
- DDX51 (DEAD-box helicase 51)
- NMT2 (N-myristoyltransferase 2)
- ATP5PF (ATP synthase peripheral stalk subunit F6)
- VPS35 (VPS35 retromer complex component)
- ELAVL1 (ELAV like RNA binding protein 1)
- CHIC2 (cysteine rich hydrophobic domain 2)
- YBX1 (Y-box binding protein 1)
- C1orf122 (chromosome 1 open reading frame 122)
- PUF60 (poly(U) binding splicing factor 60)
- NME1-NME2 (NME1-NME2 readthrough)
- REPS1 (RALBP1 associated Eps domain containing 1)
- EEF2 (eukaryotic translation elongation factor 2)
